# TP63 (DataSet_01_327)

Organism: Homo sapiens
Source: KnockTF
Method: differential expression after knockdown or knockout of a transcription factor or cofactor; direction is not given

Most changed genes, in the source's order (500):
IL1A MMP10 MGAT4A CP MIR205 TP63 SLC46A3 SERPINE1 CC2D2B NRG1 FAT2 SERPINB13 SELENOP C3 STEAP4 AHNAK DUSP6 DPH2 GBP2 CPEB4 C11orf24 LCN2 VSNL1 FUCA1 TMEM109
CTSO LIF MMP13 MYBL2 IL1B GPX2 ADAMTS1 LPAR3 SLC7A11 NEDD8 JAG1 SNAI2 KRT5 CRISP3 CFB PRKCH VSIG1 NECTIN1 BIRC3 TMEM45B SECISBP2L PXDN MUC1 MMP1 NIBAN1
ARPIN-AP3S2 IDO1 MMP7 SLC1A3 FMNL2 FJX1 SLPI KRT15 TNS4 CLCA2 ANXA10 SATB1 YPEL3 ERI3 RRAGD PPP4R4 SKP2 MUC20 TGFB2 LIPA FHIP2A GASK1B IPO4 TGM2 TIMP2
TGFA DUSP7 TYRP1 AGR2 NTAQ1 PTS CDCA8 FRMD6 GADD45A ACP3 TOMM34 ZC3H6 ITGB2 IFRD1 PGM2L1 ZBTB20 SECTM1 ERGIC1 CTSS SDC1 RASSF6 CYFIP2 VTCN1 BNC1 TP53INP1
TNS3 CCDC80 SLC6A9 SLC29A1 GBP4 GM2A ANXA9 PLA2G4A TMC5 UGDH SPNS2 SLC6A15 KLF7 ADAT2 TFPI2 SLC47A2 UGCG IL24 CDC25B CYP2S1 RNF41 ST3GAL5 PHF5A PTPRJ MPZL3
TUBE1 KRT6A SFN IRS1 CCNE2 FGB S100A2 TRERF1 LIPH AADAT HORMAD1 GCH1 STYK1 KLHL24 PHLDB2 E2F5 VGLL1 PYCR1 TFPI SMPD1 GRB10 IL4R APOBEC3H MEST INSR
PLAT PPP6R1 SULF2 CDK5RAP3 CXCL17 ALDH3B1 TAF9B RAPGEFL1 CDH5 OXSR1 CPEB3 EVI2B AMOTL1 NUDT2 CHAC1 B4GALNT1 HBP1 MFNG BDKRB1 CGN STK26 FBXO32 CA2 FADS3 STC2
NTN4 PLXNA2 TLR3 CYBRD1 SLC17A5 CCDC14 CEACAM6 TCOF1 CASTOR2 RRS1 IFI27 PTHLH HSPA4L DSC3 CSTA ZMPSTE24 KLRA1P STON2 CNGA1 DLEU1 RAI14 FSTL1 ARRDC3 LYPLA1 PXMP2
KLK9 PPIC TAF1A UGT1A1 TMT1A PLAAT4 SNORA61 CDCA7 PIGF LMO7 ICAM1 BDKRB2 HIPK3 FERMT1 SLC25A37 KPNA5 FAM171B TRANK1 FGFBP1 FABP5 TNRC6B PLAGL1 SERPINB7 KCNJ15 TJP3
CST6 MAP3K13 AFAP1L2 MAML2 MX1 XAF1 OTUB2 METTL3 GRAMD1C UGT2B11 CD44 CFAP263 KCTD20 PSAT1 ITGB3BP MIGA1 TFAP2C PKP4 PUS7 TM4SF1 LYPLA2 YPEL2 TM4SF18 CNTN1 NOB1
BCAT1 KITLG PDLIM1 GNAI1 AMIGO2 CDC42EP1 STAC SELL FOXM1 WIPI1 PCDH19 ADGRF1 STX19 GULP1 DET1 MRPS14 PDPN SLC25A15 HAS3 RNF103 MKKS SMAGP GPC1 ETV4 KATNB1
LXN NOTCH2 NAALADL2 ITGA6 BYSL SMPDL3A KRCC1 SNHG12 ANXA8 SLC7A5 PLAG1 DSG3 GSDME MFSD11 ACSL5 KAT2B RHPN2 KCNN4 LYRM2 AADAC KCNQ5 MAK16 TYW3 FHOD3 IL33R
IGFBP3 COL17A1 SLC35D2 PIM2 SLC2A3 RGS20 SCHIP1 TNFSF10 IKZF2 LYZ PDCD4 GSDMB TRIM16L POLR1H SLC2A9 KIFAP3 TSKU SLC12A8 RAP2B LMBRD1 MANSC1 DPYD SESN3 E2F4 COL12A1
RASA2 FAR2 ABTB3 GOLGA8B AMOT GBP1 CDKN1B SEMA3C PUM3 CENPV SLC13A3 JOSD1 KIFC3 TAF4B WDR77 TBCEL COBLL1 LAMC2 SAMD9L CREB5 OSBPL3 RPP40 SPINT1 TUBA4A PSG6
CDCA7L SIKE1 TRNT1 RABEPK NME4 GABRP MDN1 ALDH1B1 TGFBR2 URB1 ALKBH2 AAGAB ABL2 ERAL1 SENP2 TRIB3 TMCO6 ALDH1L2 SH3PXD2A HCFC2 ZNF692 CLCN4 MINDY2 SNORD31 PDGFB
FLJ42627 NR2C2AP PTGS1 VEGFA MCCC2 DHRS11 ANTXR2 STAG3L4 CCPG1 LZTR1 CCNB1IP1 SLC20A1 SNORD49A SOCS2 MSH5 SEMA3B NOP16 BTRC STX6 CENPT AEN RAB38 GINS3 STRADB PLK2
GPATCH4 EIF4EBP2 TMPRSS2 PMM2 KLK10 CALB2 ADAMTS3 HSD11B2 SLC25A20 REP15 HPSE GLIPR2 MXD1 UBQLN4 RSAD2 RETREG1 MIR17HG APOL1 MSTO1 ABHD14B XPOT CDK14 BTG3 SMYD5 DLK2
FAH GCNT3 AHSA2P TMEM41B PSTPIP2 PLSCR4 MIR520B PIGW CPVL MACIR SLC38A9 CAV1 SAMTOR USP31 CALML4 CORO1C CCDC88C SGK3 ME1 ZNF483 P2RY2 FHOD1 NSF CFL2 E2F7
ANKRD46 GPR137B PLEKHB1 XYLB JPH1 ADD2 AHNAK2 NT5DC2 METTL1 CDKL1 VANGL1 CDKN1A DCP2 MMP12 CELSR1 SQOR SRXN1 NCEH1 ANAPC7 EMG1 HNRNPUL1 TOMM5 TRIM16 ANGEL1 TARBP1
CYLD MYO19 POLR1G SPATA2 PEAK1 DROSHA RALGPS2 ARHGAP21 P2RX5 STC1 DSN1 SNORD45C PSMB9 SAXO1 FEZ1 FKBP14 RIC1 TRIP13 PIK3R3 MYO1D SULT1A1 RRP12 DUS1L LRP4 TLCD1
